Organism: Homo sapiens
Source: Enrichr library LINCS L1000 Chem Pert
Set type: genes differentially expressed after treatment with a drug or compound
Resource: https://clue.io/

Up-regulated or higher (30):
AGR2, CCN3, CDH1, CLNS1A, COL11A1, CXCR4, DPP4, ENPP2, EPCAM, ERAP2, FOLR1, FOSB, GAB2, GPX7, GSTA1, HSPA6, HSPH1, KDM3A, MSLN, MXRA5, NR4A2, PBX3, PCNA, RAB38, RPL37A,
SCGB2A1, SEMA6A, SFRP1, SLC2A3, TYMS

Down-regulated or lower (39):
- ALOX5 (arachidonate 5-lipoxygenase)
- ARID5B (AT-rich interaction domain 5B)
- BASP1 (brain abundant membrane attached signal protein 1)
- CD163 (CD163 molecule)
- CREB1 (cAMP responsive element binding protein 1)
- CSRP1 (cysteine and glycine rich protein 1)
- CXCL11 (C-X-C motif chemokine ligand 11)
- CXCL14 (C-X-C motif chemokine ligand 14)
- DCN (decorin)
- EIF5A (eukaryotic translation initiation factor 5A)
- G6PD (glucose-6-phosphate dehydrogenase)
- HLA-DQA1 (major histocompatibility complex, class II, DQ alpha 1)
- HOPX (HOP homeobox)
- IFI16 (interferon gamma inducible protein 16)
- LPAR1 (lysophosphatidic acid receptor 1)
- LPAR6 (lysophosphatidic acid receptor 6)
- LYPD1 (LY6/PLAUR domain containing 1)
- MAOA (monoamine oxidase A)
- MMD (monocyte to macrophage differentiation associated)
- MREG (melanoregulin)
- NRN1 (neuritin 1)
- PLCB1 (phospholipase C beta 1)
- PNMA2 (PNMA family member 2)
- POU2AF1 (POU class 2 homeobox associating factor 1)
- PSRC1 (proline and serine rich coiled-coil 1)
- RAD54B (RAD54 homolog B)
- RAMP1 (receptor activity modifying protein 1)
- SLC35G2 (solute carrier family 35 member G2)
- SNAP25 (synaptosome associated protein 25)
- SRGN (serglycin)
- TBC1D31 (TBC1 domain family member 31)
- TBC1D9B (TBC1 domain family member 9B)
- TCFL5 (transcription factor like 5)
- TFPI (tissue factor pathway inhibitor)
- TFPI2 (tissue factor pathway inhibitor 2)
- TNS3 (tensin 3)
- TRIM14 (tripartite motif containing 14)
- TSPAN7 (tetraspanin 7)
- VCAM1 (vascular cell adhesion molecule 1)

Gene set: LJP006 LNCAP 3H-PF-562271-1.11
